Organism: Homo sapiens
Source: Enrichr library L1000 Kinase and GPCR Perturbations
Set type: genes differentially expressed after knockdown, knockout, mutation or overexpression of the named gene
Resource: https://clue.io/

Up-regulated or higher (300):
ABCA2, ACHE, ACOXL, ADAMTS13, ADAMTSL2, ADCYAP1R1, ADGRF1, ADRA1A, AGPAT3, ANKRD36BP2, APC2, APOL2, ARL4D, ARMC6, ASMT, ATP1B4, ATP2B3, B3GAT3, B4GALT7, BBLN, BET1L, BICDL1, BORCS8, BPESC1, BTRC,
C13ORF41, C14ORF56, C5AR2, CACFD1, CACNA1B, CADM4, CCT8L2, CDH9, CDKN2D, CFAP410, CHRNA10, CHRNB3, CMKLR1, CNGB1, CPLX2, CRYGC, CSF2, CT62, CTAGE1, CYP2B6, DALRD3, DCAF7, DCAKD, DDR1-DT, DNAAF8,
DNAJC4, DNASE2B, DRD3, ENTPD2, EPHA5, EPO, ERC2-IT1, EVI5, EXOSC1, EXTL1, EXTL3, F2RL3, FABP2, FAM66D, FAM89B, FBXL8, FCGR1A, FCN2, FETUB, FGF18, FGF21, FOXD2, FOXP3, FSHB, FURIN,
FUT5, FZD9, GABRG3, GCM1, GFER, GLP1R, GNAT1, GP5, GPR135, GPR137, GPR157, GPR45, GRAP, GRIN2B, GRTP1, H1-1, H2AC15, H2BC11, HCG4, HCRTR1, HDAC6, HEXA-AS1, HGC6.3, HNF1A, HNF4G,
HOXD9, HRH4, HTR7, HUWE1, ID2B, IDUA, IGLV6-57, IGSF9B, IL17B, IL17RC, INO80B, IRGQ, IZUMO4, JAK3, KCNA4, KCNC2, KCNJ9, KCNK10, KIF17, KIF3C, KLF17P1, KRT3, KRTAP2-4, LAD1, LARGE1,
LGALS13, LINC00474, LINC01963, LOC100287590, LOC145678, LOC399904, LOC644450, LOC646934, LOC79999, LPA, LY6G6E, MADD, MAGEB3, MAGEB4, MAN1A2, MAPK11, MAPK4, MAPK8IP2, MAPK8IP3, MAPRE3, MATN1, MAU2, MC1R, MCM3AP, MLL4,
MMP20, MROH9, MSI1, MTNAP1, MTUS2, MYH15, MYL5, NAG18, NAGLU, NBR2, NCLN, NDUFB7, NENF, NEU2, NF1, NFKB2, NKIRAS2, NOS2, NOVA2, NPEPL1, NPHS1, NUDT7, NYX, OCLM, OGG1,
OR11A1, OR2B6, OR2J2, OR3A3, OR7A17, OTUD7B, P2RX2, P2RX3, PAX3, PAX8, PCDHA6, PCDHB13, PCDHB8, PCDHGA1, PCDHGA11, PCDHGA3, PCDHGB6, PCDHGC3, PDE5A, PDZD7, PEX16, PIK3C3, PIN1P1, PITPNA, PIWIL1,
PLA2R1, PLPPR2, POFUT1, POLH, POMT2, PPARA, PPIEL, PPP4R4, PRO2012, PROZ, PRX, PSPN, PTGS2, PTPN1, QPCTL, RAB40A, RAB9BP1, RAD21L1, RBBP9, RCE1, RNLS, ROBO3, ROM1, RPL23AP53, RPL27,
RPL35A, RPS12, RPS15, RPS2P45, RPS6KA6, RXFP3, RXRB, S100A5, SAMD14, SARDH, SBSPON, SCIN, SCN11A, SCTR, SEC14L4, SEMA3D, SERGEF, SLC16A8, SLC24A1, SLC2A11, SLC2A4, SLC49A3, SLC5A4, SLIT1, SMAD6,
SMG7-AS1, SOX14, SOX4, SPACA1, SPAM1, SPATA31C2, SPATA31F2P, SPRED2, SQSTM1, SSH3, SSTR5, SULT4A1, TAF6L, TAS2R7, TAS2R9, TBC1D29P, TBX1, TBX4, TBX6, TCL6, TECTA, THPO, TIGD6, TLE6, TMPRSS5,
TP53BP1, TRAK1, TRBV10-2, TTLL3, TTTY2, TUBG2, TUSC2, TUT1, UPK3A, USP22, USP49, VAV2, VENTXP1, VIM, VN1R1, WRNIP1, ZFHX2, ZFR2, ZIC4, ZKSCAN5, ZNF157, ZNF205-AS1, ZNF224, ZNF471, ZXDB

Down-regulated or lower (300):
AARS1, ABCB11, ACKR2, ACRV1, ACTL7A, ACVR1B, ADAM20, ADAM30, ADAM5, ADAMTS8, ADCY10, ADGRE3, AKAP13, AKAP5, ALX3, AMOT, ANGEL2, ANP32CP, APAF1, ARHGAP28, ARID3B, ARL15, ATOH1, AUNIP, BFSP2,
BLVRA, BMP10, BMP2K, BPY2, BRD7P3, CA14, CAMK2A, CASP8, CBX5, CCDC177, CCNK, CD101, CD33, CD68, CD84, CDC14A, CDKL2, CEACAM3, CEACAM4, CEP135, CFAP46, CLCN6, CLSPN, CLTA, COA7,
COMMD10, COTL1, CPSF6, CSNK2A1, CTNNA3, CYP3A43, DCAF15, DCAF6, DCLRE1B, DDI2, DDX28, DENND4B, DIS3, DLAT, DOK3, DPY19L1P1, DUS2, EFNB3, EGLN1, EIF4EBP1, EMILIN2, EPB41, EPS15L1, ERAL1, ERCC4,
ETV3, EXOSC7, FAN1, FCAR, FEZ2, FFAR2, FGF16, FHL2, FKBP15, FOXN3-AS2, FSCN3, GAD2, GAN, GFI1B, GIT2, GLI2, GPATCH1, GPR21, GRID2, GRM1, GSN-AS1, H1-6, H2BC14, H3C11, H3C3,
H4C6, HCN4, HIF1A, HMGB1, HSPBAP1, HTR1D, HTR3B, HUS1, IARS2, IFNA17, IFNA4, IFNA7, IL18BP, IL1RAPL2, ILF3, ILRUN, INPP5B, IRF5, ITSN1, KCNA2, KCNAB3, KCNJ12, KIR2DS3, KIR3DX1, KLHL11,
KLHL18, KNOP1, KRT38, KRT83, KYAT1, LBR, LCOR, LILRA1, LILRA5, LILRA6, LINS1, LOC100093698, LOC100131825, LOC100272228, LOC100505870, LOC729799, LOC730227, LSM1, LUZP4, MAGOH2P, MAP2K7, MARK2, MARK3, MASP1, MATR3,
MCHR1, MED31, MELTF, MEPE, METTL13, MGAT5, MIIP, MMP26, MORC3, MOS, MPL, MRPS18C, MS4A2, MS4A5, MTHFD2L, MUSK, MYL7, MYO3A, NAA16, NCR1, NECAB2, NEUROD4, NFIC, NHEJ1, NKX2-5,
NMT2, NOL12, NPRL3, NR2C1, NR6A1, NTN1, NTN3, NUP88, OGFOD2, OPRM1, OR10C1, OR1A1, OR1D2, OR1G1, OR2F1, OR7A5, P2RY4, PADI4, PDE12, PHAF1, PIAS1, PIK3R5, PKD2L2, PLA2G2E, PMS2P4,
POLDIP3, POLR2D, POU3F3, PPARD, PPP3R1, PREX2, PRKAA2, PRKAG2, PRKG2, PRO2964, PSMF1, PTCH2, PTPN22, PTPRJ, RAB33B, RAD23A, RAD52, RANBP10, RBM19, RBM26, RFWD3, RITA1, RNF10, RNF8, RPAP1,
RPL21, RPL32, RPL5, RPS24, RPS3A, RRP15, RRP8, RYR2, S100A6, SCARF1, SCLY, SCN5A, SCN8A, SEC14L3, SEC22A, SENP6, SERPINB10, SH2D3C, SIGLEC5, SIGLEC7, SIRPB1, SIRT4, SLC12A6, SLC39A2, SLC4A1AP,
SLC66A1, SMC3, SMG7, SNX16, SNX29, SNX4, SOCS7, SPATA1, SUPT20H, SYNGR4, TAAR3P, TAPT1, TBC1D2B, TCF12, TCP10L, TFIP11, THAP11, TLR8, TMSB10, TNNI3K, TOE1, TOP3A, TRAP1, TRDMT1, TULP2,
TYRO3, UIMC1, USP10, UTS2, VPS50, VWA8, WDR62, WNT6, XPO4, YIPF4, YOD1, YY1, ZCCHC4, ZKSCAN3, ZNF208, ZNF221, ZNF280D, ZNF507, ZNF518A, ZNF710, ZNF778, ZNF79, ZNF839, ZSCAN32, ZSWIM1

Gene list: PPARD knockdown 96h A375
